YC-1
Homo sapiens, Enrichr library LINCS L1000 Chem Pert Consensus Sigs

Set type: genes differentially expressed after treatment with a drug or compound
Resource: https://maayanlab.cloud/sigcom-lincs/#/Download

Up-regulated or higher (244):
WDR45, SFN, CSAD, MICALL2, REG3A, PFKL, SLC3A2, MAGEA1, MDK, ANXA10, REEP5, ACTA2, AEBP1, GREM1, SERPINH1, UPP1, TRIM29, RPL10, IFI16, TNFAIP6, ECM1, LY6E, IFI6, FOXF2, SGK1,
ATF3, TRIM16, SPON2, RSAD2, MMP10, SPRR3, CPE, KRT6A, CDK9, CDKN1A, IRF7, SPR, ADA, MAGEA12, ISG20L2, CCL5, ADRB2, FKBP11, GRK2, CYP4F11, KCNN2, SLC5A6, TGFBI, IVNS1ABP, NEFH,
TOB1, SERPINB5, SAR1A, KRT17, HOXB7, PLAT, TMSB15A, SESN1, HSPA8, PPP1R15A, ASPN, PHLDA3, CRABP2, TRABD, SSPN, RRP12, CSTA, MRPS16, RET, IER5, MAGEA6, PALLD, LUM, DDX3X, EPS8L1,
PRAME, NXF1, PRR7, KRT19, ACAA1, UBE2S, ODC1, TUBB2B, MMP3, CD320, MYBPC1, JUNB, CDK5R1, IFI27, AP1S2, THBS2, E2F2, PLAC8, TMEM259, ALDH1A3, ANGPTL2, STK10, GLA, EEF1A2, STXBP2,
IFRD1, GPX2, SRPX, BEX4, CTSK, PHLDA2, MAGEA3, UBE2M, FOSL1, PNP, HSPA1A, EIF2S3, CYP4B1, RHOC, PSCA, IFRD2, RADX, DUSP2, DGAT1, GADD45A, RBM38, ABCB6, LAMB3, CCT2, HSD17B1,
PIR, CD40, MARCKSL1, MYRF, USP18, TBX3, CSRP2, FOS, UBE2G2, ALDH3A1, SCUBE2, GREB1, TCEAL9, TFF1, PSAP, NR4A2, ADAM12, EIF5, NOLC1, SLC7A7, HMOX1, CDC37, MYO1B, CRISPLD2, YBX3,
GAL, PABPC3, S100A2, CBR3, HOXA5, PFN2, CASP7, UPK3B, LRRC15, ABHD4, GUCY1A1, COL10A1, GPM6B, ISG20, GCH1, HSPA6, TUBB2A, CLGN, TUBB6, MFSD12, DCN, CAST, EGR1, DHRS2, TPD52,
BAG3, GDF15, EGFL6, MSMB, TMPRSS4, PDLIM3, TAGLN2, YRDC, PLEKHM1, GAS1, ASNS, S100A7, DNAJA1, KRT16, HLA-DQA1, IFNGR1, DDIT4, BCHE, DDA1, ECM2, EHF, BTG3, RGCC, OAS3, LYPD3,
ALDH5A1, MCAM, CHAC1, EIF5A, IFT20, TWIST1, RRS1, TIGAR, AGR2, MKNK2, PTP4A3, GPC1, SH3GLB2, CD99, MCL1, PCSK1N, GOLM1, IER2, GTF2F1, OAT, EGR2, LY6D, ISYNA1, NKX3-1, KRT14,
PI3, HERC5, SNAI2, CDC45, FABP5, KRT13, KRT5, TSPAN8, SRC, REG1A, HMG20B, SPINK1, ADO, FXYD3, SH3BGRL3, S100A10, STEAP1, ZDHHC11, MMP11

Down-regulated or lower (247):
ACO1, RBP1, SEMA3A, PARN, CXCL14, MET, MAN1A1, IRS1, ACSL4, MNAT1, MAN2A1, IGF1R, SCRG1, RBPMS, CFTR, FGG, FBN2, SEPHS1, PIK3CB, KMO, SH3BP4, VAMP8, LAPTM4B, FDFT1, CNOT4,
LDB2, CFH, PXMP2, MT1X, DMXL2, DCPH1, AUTS2, TNS3, LSM7, FOXG1, PDSS2, CA12, MBNL1, MGLL, VAPA, HS2ST1, PTPRD, SMPDL3A, TCF4, EHD2, CDH6, SDC4, OXTR, LRIG1, ATP6V1D,
ERBB2, DYNLRB1, CRYAB, ALDH2, SLC3A1, WIF1, DLC1, ASRGL1, MYB, KIF14, IDH2, KLF7, PTBP2, DPP8, LMAN1, KAZN, FNDC3B, DLG1, GCC2, ALCAM, REV1, ZBTB18, ALDH1A1, TXNDC9, SORBS2,
DLGAP5, SLPI, TMT1A, NCALD, MACF1, GNA14, INSR, SELENBP1, PLAAT4, UGT2B28, ORC4, TSPAN5, ST6GAL1, DHDDS, RNF111, MT1H, DEPTOR, SCAMP1, ZNF451, HNMT, SLC25A12, C4BPA, TLR4, HMGB3, UGP2,
PLSCR4, TCTN2, DNAJA3, EMX2, LIPG, WFDC2, ITGA6, LPP, RBM47, GRIA2, MYLK, SLC17A7, DHCR24, SLC29A1, CP, IMPA2, COL9A3, ANOS1, PID1, NME7, LGR4, TCF7L2, TFPI, PKP4, ADCY9,
CHRDL1, SETD2, ATP6V1A, JARID2, PLCB1, CEP170, MT2A, PDGFC, ARSJ, SERPING1, FAXDC2, LZTFL1, ACSL1, VSNL1, PLPP3, CCL20, RFTN1, BAZ2B, VEGFA, TLK1, SCD5, TNFSF10, FRYL, CCNB2, SPTSSA,
KLHL9, PKIG, SP3, MT1HL1, NOTCH2NLA, KAT6A, AGT, PHYH, LMO3, ATP9A, CLU, PHACTR2, IGFBP5, TGFBR2, PLEKHJ1, IPCEF1, SOSTDC1, SAMSN1, TSC22D1, PCCA, DIXDC1, HMGCR, MT1F, NECTIN3, PSMD2,
IRF2, CDK19, MRTFB, ASXL2, ADK, TNFRSF11B, S100A8, TBL1XR1, TCF12, COL1A2, ESR1, LMAN2L, MT1E, STC1, VAV3, XYLT1, FGF9, TCF7L1, SNTB1, ATP1B1, MFHAS1, TRPS1, SLC11A2, ZW10, ID4,
GK, ARMCX2, GPRC5B, SETBP1, NRIP1, KIF1B, LRP2, SMAD7, SOX4, SATB2, IFITM1, SALL1, FGB, SCNN1A, KCTD14, FLRT3, CDC20, NEK2, MAN1C1, RBX1, ATXN1, SLC26A2, SELENOP, LIMS1, FGF13,
NPTX1, PEX3, NAV2, CHN2, MT1G, GPR37, MELK, CEMIP, PAX8, SORL1, BARD1, LRRC17, NRGN, CDH2, QPRT, GPSM2, RASA1, NOTCH2, LEPR, AKR1C3, ADAM19, RERE
